Oxaprozin_NCI-H2347
Homo sapiens, Harmonizome dataset Tahoe Therapeutics Tahoe 100M Perturbation Atlas

Oxaprozin perturbation in NCI-H2347 cell line (Tahoe Therapeutics)

Set type: drug perturbation
Association: gene-drug perturbation associations by differential expression of gene following drug perturbation
Measurement: gene expression by RNA-seq

Increased expression (100):
TSC22D2 HSP90AB1 ERO1A ASPH FAM13A FXR1 RNF145 RBPJ FNDC3B GRB10 ADAM9 UBA6 DYRK1A PCBP2 CTNNB1 NPM1 NAMPT HNRNPU HSP90AA1 TOP2A MAP4K5 ZNF292 KMT2E TFG DHX15
PGK1 GARS1 MARCHF6 HNRNPA2B1 CCNL1 CDC73 DSTN NFKBIA MXD1 NUP58 PABPC1 PUM1 GPBP1 COPA BHLHE40 HNRNPA1 HSPD1 MIER1 PAPOLA HNRNPDL QKI HMGB2 TBL1XR1 CAPZA2 SSBP2
PLAU PTK2 NPEPPS YWHAZ ATP13A3 USP3 SPAG9 MATR3 LDHA NCKAP1 PRRC1 WAC MBOAT2 RLF KDM5B MYO6 CLIP4 AZIN1 RYBP SLC2A3 ITGB1 APLP2 MSMO1 SEC23A ANXA5
RAD21 MBNL1 MTMR3 PSMD14 TPM3 MSN CD109 KDM6A MKLN1 RHEB SMG7 SPTBN1 DDIT4 FUT8 PDLIM5 MAP4K4 NFKB1 GRID1 KDM3A TMBIM6 ELF3 TOP1 HNRNPM SRRM1 ZBTB10

Decreased expression (100):
- GAPDH (glyceraldehyde-3-phosphate dehydrogenase)
- FTL (ferritin light chain)
- ACTG1 (actin gamma 1)
- ITGA2 (integrin subunit alpha 2)
- TMSB10 (thymosin beta 10)
- RPL35A (ribosomal protein L35a)
- RPLP1 (ribosomal protein lateral stalk subunit P1)
- NDRG1 (N-myc downstream regulated 1)
- TPT1 (tumor protein, translationally-controlled 1)
- RPLP2 (ribosomal protein lateral stalk subunit P2)
- RPL34 (ribosomal protein L34)
- HSPA5 (heat shock protein family A (Hsp70) member 5)
- RPS23 (ribosomal protein S23)
- SAMD4A (sterile alpha motif domain containing 4A)
- EFNA5 (ephrin A5)
- LAMB3 (laminin subunit beta 3)
- RPS19 (ribosomal protein S19)
- IFI27 (interferon alpha inducible protein 27)
- EXT1 (exostosin glycosyltransferase 1)
- MT2A (metallothionein 2A)
- RPL23 (ribosomal protein L23)
- RPS29 (ribosomal protein S29)
- EIF1 (eukaryotic translation initiation factor 1)
- RPL8 (ribosomal protein L8)
- RPS8 (ribosomal protein S8)
- S100A10 (S100 calcium binding protein A10)
- RPL9 (ribosomal protein L9)
- HLA-B (major histocompatibility complex, class I, B)
- RPS13 (ribosomal protein S13)
- ISG15 (ISG15 ubiquitin like modifier)
- FBXO32 (F-box protein 32)
- IFI6 (interferon alpha inducible protein 6)
- FN1 (fibronectin 1)
- RPL19 (ribosomal protein L19)
- RPL32 (ribosomal protein L32)
- FTH1 (ferritin heavy chain 1)
- RPS6 (ribosomal protein S6)
- S100A9 (S100 calcium binding protein A9)
- ZSWIM6 (zinc finger SWIM-type containing 6)
- SMURF1 (SMAD specific E3 ubiquitin protein ligase 1)
- PTMA (prothymosin alpha)
- RPS21 (ribosomal protein S21)
- RPL37 (ribosomal protein L37)
- SDC4 (syndecan 4)
- RPS27 (ribosomal protein S27)
- RPL12 (ribosomal protein L12)
- IFITM3 (interferon induced transmembrane protein 3)
- S100A6 (S100 calcium binding protein A6)
- RPL31 (ribosomal protein L31)
- CTNND1 (catenin delta 1)
- ARHGAP5 (Rho GTPase activating protein 5)
- RPL37A (ribosomal protein L37a)
- RPL30 (ribosomal protein L30)
- SOX4 (SRY-box transcription factor 4)
- IFITM1 (interferon induced transmembrane protein 1)
- RPL11 (ribosomal protein L11)
- HLA-A (major histocompatibility complex, class I, A)
- RPS27A (ribosomal protein S27a)
- TXNIP (thioredoxin interacting protein)
- NAV2 (neuron navigator 2)
- RPL36 (ribosomal protein L36)
- MYO1E (myosin IE)
- RPS15 (ribosomal protein S15)
- RPS25 (ribosomal protein S25)
- RPL28 (ribosomal protein L28)
- ERBIN (erbb2 interacting protein)
- RACK1 (receptor for activated C kinase 1)
- SMAD3 (SMAD family member 3)
- SERPINB1 (serpin family B member 1)
- RPL35 (ribosomal protein L35)
- PARP14 (poly(ADP-ribose) polymerase family member 14)
- RPL36A (ribosomal protein L36a)
- TUBB4B (tubulin beta 4B class IVb)
- UQCRB (ubiquinol-cytochrome c reductase binding protein)
- RPS17 (ribosomal protein S17)
- CSTB (cystatin B)
- HSP90B1 (heat shock protein 90 beta family member 1)
- PLSCR1 (phospholipid scramblase 1)
- ZBTB20 (zinc finger and BTB domain containing 20)
- RPL27 (ribosomal protein L27)
- IFI16 (interferon gamma inducible protein 16)
- ATXN1 (ataxin 1)
- RPS24 (ribosomal protein S24)
- EGFR (epidermal growth factor receptor)
- RPL38 (ribosomal protein L38)
- LPP (LIM domain containing preferred translocation partner in lipoma)
- RPS14 (ribosomal protein S14)
- RPS10 (ribosomal protein S10)
- RPS16 (ribosomal protein S16)
- RPS11 (ribosomal protein S11)
- RRBP1 (ribosome binding protein 1)
- CALM1 (calmodulin 1)
- EEF1D (eukaryotic translation elongation factor 1 delta)
- VGLL3 (vestigial like family member 3)
- RPS3 (ribosomal protein S3)
- GBE1 (1,4-alpha-glucan branching enzyme 1)
- CDCP1 (CUB domain containing protein 1)
- RPL26 (ribosomal protein L26)
- LIMCH1 (LIM and calponin homology domains 1)
- TMEM165 (transmembrane protein 165)
